Organism: Homo sapiens
Source: Enrichr library LINCS L1000 Chem Pert Consensus Sigs
Set type: genes differentially expressed after treatment with a drug or compound
Resource: https://maayanlab.cloud/sigcom-lincs/#/Download

Up-regulated or higher (240):
LILRA2, TCEAL9, ELK3, PRR7, COPA, SPAG6, PDE4B, COQ8A, BEX1, ANXA10, GPX2, LMO4, SLCO1B3, HHEX, TFPI, GGA1, DAPK1, F2R, TF, LY96, RHOB, UCHL1, ACTN1, NR1D2, GALNT12,
BEX4, B4GALT4, SNCA, EDEM3, NQO1, EXOSC4, RAMP1, SLN, DLST, FLNA, SRSF1, KRT7, SMAGP, GAP43, MMRN1, RNASE2, SLC7A1, AP1S2, NDFIP1, CASP10, SDC4, ANGPT1, FAR2, PFKL, DRC9,
PPFIA4, PSMD3, JUNB, IRAK3, TSPO, SERPINB6, GFAP, SPART, KRCC1, SDC2, ZBTB38, PLAAT1, OAT, KLF10, IER3, MAFF, RRS1, CIAO3, ENC1, KLF2, MOXD1, SLC2A3, SELL, AK4, SRC,
NFKBIE, HIVEP2, CITED2, PTX3, TXNDC9, IDH2, MMP3, CXCL8, NRN1, GALNT7, ITPR1, IFRD2, GLIPR1, PAN2, AKAP12, RAB27A, BTG1, RASGRP3, THBS1, CPVL, CD302, IER2, CDK14, F13A1, PNMA2,
ACP6, GNAI1, SERPINA3, PADI2, CTSS, SOX9, ALDH1A1, CDC42EP3, HMOX1, AKR1C3, SPATA20, CLEC11A, HIPK3, TAGLN2, PDK1, TRAPPC3, ITGAE, IL13RA2, ENO2, RTN3, TSC22D2, PROM1, MEF2C, CST3, STC1,
TGFA, TNC, JMJD6, FOSL1, TFF1, SCRG1, CAMK2N1, TNFAIP2, TNFRSF11B, VCAN, DDIT4, CEBPG, HNMT, FNDC3B, LOX, GSAP, TSPAN5, INSIG2, ETHE1, CNN3, DACT1, SLC5A6, EIF3D, CTSH, HLA-DQA1,
GATM, CYFIP1, THEMIS2, TOX3, ISG20, AHNAK, LY75, DLK1, GYPC, NOSIP, ITGB3, RETSAT, GSTP1, TPD52L1, TNFAIP3, KAZN, NCAM1, CDC42, BCL2A1, TNIK, ADAM12, PCDH9, POU2AF1, ZBTB18, EPS8,
BHLHE41, CXCL5, GNG11, RAD23B, FHIT, GCNT3, TPST1, PFKP, PLOD2, HS3ST1, RNF128, MARCKS, SLC15A2, TCN1, LYZ, DHRS3, MS4A4A, FHL1, MYBPC1, STAG3, PIEZO1, MYB, PCNT, CD83, CD164,
ACKR3, DOK5, MS4A6A, TP53, TNFAIP8, P4HA1, KDM3A, PEG3, SERP1, SLC7A7, PLAC8, KCNJ16, SLC2A5, DKK1, DUOX2, P4HB, ANXA6, CTSE, NT5E, EMX2, STS, IL6ST, KCNN4, CAST, PLPP3,
MX2, RIPOR2, FABP7, EMP3, FGR, SCAMP1, GOLGA8A, CD52, MAP4K4, PDZK1IP1, TPM4, PLBD1, PLTP, TFPI2, BIN1

Down-regulated or lower (249):
A2M, ACAT1, ACOT13, ACOT7, ADCY9, ADGRF5, ADGRG2, ADH1B, ADIRF, AEBP1, AGTR1, AKAP9, AKR7A2, AKR7A3, ANKRD11, ANKS1A, ANOS1, AOC3, AQP3, ARNT2, ASAP2, ASPN, ASS1, ATP6V1D, ATP7A,
BCAM, BTG3, C3, C4BPA, CACYBP, CADM1, CALCA, CAMSAP2, CARD10, CASP7, CCDC68, CCL4, CD320, CD81, CD8A, CDH1, CDH19, CDH5, CDKN2A, CELSR1, CFB, CHN1, CLDN3, CLEC3B, CLIC5,
CLU, COL3A1, COL5A2, COL6A3, CRABP2, CTSK, CTSW, CUTA, CXCL14, CYP4B1, DAXX, DCLK1, DDX10, DEGS1, DENND1B, DMTF1, DOCK4, DSG1, DSTN, DTL, EDNRA, EGFL6, EIF1AY, EMP2, EPHB2,
EXO1, FABP5, FBLN1, FBXO21, FDPS, FOXF1, FRZB, FUT1, FZD10, FZD2, GAS2, GNA15, GNAS, GNLY, GPD1L, GPER1, GPM6B, GPR137B, GSTA4, HBP1, HIBCH, HOPX, HSPA1A, HSPH1, IFI27,
IFITM1, IFITM2, IFITM3, IKZF1, IL7R, ITGB1BP1, ITIH5, ITM2A, ITPRID2, JCHAIN, KCNAB2, KDM5D, KLHDC10, KLHL21, KLK5, KLRK1, KRT1, KRT14, KRT17, L1CAM, LAMP5, LDOC1, LEF1, LGALS3BP, LPAR6,
LPCAT1, LPL, LRRC17, LXN, LYPD1, MAGEA3, MAGEA6, MATN2, MCAM, MEST, MET, MICAL2, MMP9, MN1, MPPED2, MPZL2, MREG, MSLN, MUC16, MXRA7, NEFM, NELL2, NMNAT2, NOTCH1, NOTCH3,
NPIPB3, NPTX2, NPY1R, NUDT9, NVL, NXN, OLFML2A, OPN3, ORC1, OSBPL8, PAPSS2, PCK1, PCNA, PDGFRB, PDGFRL, PDZD2, PHTF2, PIEZO2, PJA1, PLA2G12A, PLAT, PLEKHM1, PPP1R16B, PPT2, PRDX2,
PRF1, PTCH1, QPRT, RAB40B, RALGAPA1, RAPGEF5, RARRES2, RASIP1, RASL12, RBM34, RCBTB2, RET, RFTN1, RGS13, RGS5, RPA3, RPS4Y1, RTN1, S100A2, SC5D, SCGB1D2, SCGB2A1, SCGB2A2, SCNN1A, SCUBE2,
SECISBP2L, SELENBP1, SEMA3F, SERINC5, SERPING1, SEZ6L2, SFN, SFTPC, SFTPD, SIRT3, SLC16A6, SLC26A2, SLC39A6, SLC39A8, SLIT2, SLPI, SMARCD3, SMYD3, SNAI2, SPARCL1, SPINK5, SPOCK2, SPON1, SPON2, SST,
ST6GALNAC2, STAB1, STIMATE, STK10, SYBU, TACC2, TBX2, TEK, THBD, THSD7A, THY1, TIAM1, TLE1, TMEM100, TMEM14A, TMEM41B, TRIM29, TSC22D1, TSPAN13, TSPAN7, UCHL3, WNK1, WT1, ZNF586

Gene set: Cyproheptadine
